HAGH
Homo sapiens, Harmonizome dataset LINCS L1000 CMAP CRISPR Knockout Consensus Signatures

hydroxyacylglutathione hydrolase. The enzyme encoded by this gene is classified as a thiolesterase and is responsible for the hydrolysis of S-lactoyl-glutathione to reduced glutathione and D-lactate. Three transcript variants encoding different isoforms have been found for this gene. [provided by RefSeq, Oct 2013] (NCBI Entrez Gene Database, 3029)

Link: https://ncbi.nlm.nih.gov/gene/3029
Set type: gene perturbation
Association: gene-gene associations by differential expression of gene A following perturbation of gene B
Measurement: gene expression by L1000 assay

Increased expression (250):
TACSTD2, AQP3, KRT5, RPS4Y1, PRR7, CSTA, S100A9, S100A7, H2AC6, BEX1, GABRP, SORD, IFI6, CDH1, KRT14, KRT6A, MMP7, MSMB, KRT15, TGFA, PITX3, IFIT1, EIF1AY, H2BC5, FXYD3,
CXCL14, CA2, GJA1, RGCC, NEFH, KRT6B, S100A8, KRT13, PI3, EIF5A, SFN, HIRA, PRAME, SLC4A1, IL1RN, EPCAM, ALDH5A1, SPRR1B, LTF, LY6D, SLC22A4, NRIP3, KLK10, NTRK2, TNFSF10,
RGS10, ZBTB18, VSNL1, AHSP, DNAJB6, F12, SNAP25, NME4, DNAJC7, KRT23, SERPINB3, LAMP3, H1-2, HOMER2, ASCL1, TRIM29, S100A14, LCN2, TOMM20, SPRR3, WFDC1, CEACAM5, WIF1, NELL2, MX1,
CHST2, RFC5, DEFB1, GLTP, DKK1, TUBB2A, SPRR2B, ISG15, PLEKHF2, MX2, H2BC9, CALML3, TXN, RIPK2, SERPINB4, LRP4, MARCKSL1, CTNNB1, AZIN1, KRT16, BID, C1orf115, CNPY3, PDZD8, SERPINB1,
TMEM158, HMGA1, ADM, KRT19, RAB25, DAXX, PDZK1IP1, ANOS1, CHP1, HBD, IFIT3, RHCG, GAD1, ADAT1, WFDC2, VEGFA, TSPAN7, GPRC5A, CDC42EP4, SERPINA3, TRH, SAT1, PSTPIP2, SPRR1A, CASP10,
CYTL1, CXCL8, YWHAH, IDH2, EIF2S3, KDM5D, IRF6, WEE1, BIRC3, CD1E, TCTA, VPS28, KRT17, RCAN1, SCD5, KRT1, USP18, CD177, PRSS12, APOBEC3A, CD83, ST6GAL1, SERPINA1, SERPINF1, SYT1,
CFB, RSAD2, S100A12, STK38L, MPP1, OAT, ALAS2, PKP1, TGM2, PAPSS1, SRPK1, LGALS13, S100A2, TCF7, SCGB1A1, ISG20, CST6, TERT, CIAO3, DLD, CRABP2, CXADR, KLK6, CCK, RIOK3,
VCL, RMND5A, SELENOW, MMP10, PRPF4, XK, SOX9, ATAD2, SPARCL1, TAL1, ANXA2P2, NTS, DSG3, LITAF, IFITM1, TNC, SNHG32, PUF60, SLC25A37, CYP1A1, LUM, LYN, CYP1B1, H2AC8, SELL,
PLPP3, CHKB, METAP2, CSRP2, INHBB, TFDP2, H2AZ2, ATP6V0A4, MARCKS, IGFBP5, FABP7, CXCL1, OGFRL1, NCAN, CSPG5, ITM2C, ACP3, CPOX, PRRG4, ARG1, GPC1, THEM6, RBM38, NPM3, CNN3,
CTSH, SLC15A2, COG7, OAS3, BPIFA1, TLK2, HACD3, MATN2, RAD23B, FKBP4, CD44, RAMP1, IFI27, APOBEC3B, ZNF185, FGR, AHCY, CASP2, CLCA2, PSAP, PEX6, PTPRZ1, MDM2, OLFM1, HMGA2

Decreased expression (250):
IKZF1, XIC, DHRS2, GOLGA8A, PDGFD, MEF2C, GNG11, AGR2, PLXNC1, ADH1B, SPINK1, GAS1, PMM2, HOXB6, SYNE1, SGCE, SLIT2, HYOU1, SCG5, AKR1C2, PTGIS, VPS72, ABCC3, PEG10, TFF1,
GOLGA8H, WT1, PCNA, AKR1C1, NELL1, ABCG1, SRPX, MAF, PPP1R13B, VCAM1, COMP, FOLR1, MFAP5, PHACTR2, PLAAT3, RGS13, CLEC2B, DDR2, AIM2, FKBP11, CCL21, FUT8, STAP2, SEC24D, ZEB2,
TGFBI, GLS, TCF4, ZNF91, IQGAP2, CPNE1, F13A1, ZBTB38, RNASE1, QPRT, RPS27L, TGFBR2, FBN1, WDR19, CLEC2D, THBS2, GPNMB, NEAT1, SMCO4, ATP5ME, AKR1C3, FAM50A, E2F2, GBP2, PROCR,
DCN, POGLUT2, DAPK1, SF3B4, C1QB, SEMA6A, PDGFRL, ADI1, ABCA8, SPATA20, PHYH, CEL, POLR2D, CLK2, ERG, CD36, AMDHD2, SLC27A3, CEBPA, SMC1A, PDE10A, LOXL2, RARRES2, PXDN, COL10A1,
ZFP36L1, NDUFC1, ITGBL1, HMOX1, C1QTNF3, SLC46A3, TGFBR3, SFRP4, CRYBG3, N4BP2L2, IRF4, LINC00623, HTR2B, RTL8A, ANKRD10, LY96, GATA6, GSTT1, GULP1, BABAM2, MPRIP, LOX, LSP1, MBL2, THBS4,
SEMA3C, KDELR3, TNFSF4, SLC20A1, TMEM47, INPP4B, SRPX2, HGF, DAB2, IL1R1, CXCL12, RABGAP1L, RECK, AURKB, MYH11, ACD, TNS3, GZMB, NID2, MAP7, CADM1, SNAI2, AUTS2, PDE4DIP, TOX,
CTSA, ABAT, AKR1A1, GAREM1, S100A4, RBPMS, CTSC, PLXNB2, ADAMTS5, MEOX1, DSE, ATP8A1, ITGAL, GNAS, MMP2, PNMA2, LRRC17, VSIG4, ASPN, MICAL2, GPR171, IL21R, IFNG, F2RL1, LAMC1,
LRRC32, PNOC, EIF4G3, HAVCR1, TPCN1, C1RL, MANF, YTHDF1, CITED2, HAS2, BICC1, AK1, JTB, WSB1, ABCA6, ANK2, NNMT, NECTIN3, RABAC1, WIPF1, CEP57, WWC3, PLA2G2A, UBE2E3, SPINK4,
PKM, RTL8C, PFKP, VEGFC, USO1, SNX7, AMIGO2, NCOA3, RPRD2, STK25, NDUFB4, MUC2, PLSCR4, CDK5RAP3, BASP1, SLC75A1, ATP9A, DMTF1, CCR2, SCGB1D2, MN1, MAP4K1, MTRR, SYNRG, ZNF232,
COLEC12, CCN5, OLFML2B, BCHE, REG3A, MAEA, NIT1, NUCB2, DACH1, TENM3, ITGA8, DPAGT1, CD63, REG1A, MNT, MAGED1, PTPRM, CYCS, PJA1, SMAD7, NR4A2, HSPA1A, MFAP2, SLC25A14, BATF
